Silenced gene: ATXN7L3
Species: Homo sapiens
Database: CM4AI KOLF21J CRISPRi Gene Perturbation Atlas, Harmonizome

Up-regulated genes (213):
ADAMTSL2, AGAP2, ALX1, AMH, ANGPTL8, ANXA13, ARL13A, ARL5C, ARMH2, ARSH, ASIC3, ASPA, ATP8B4, AVPR1A, BLVRA, BSX, BTN3A3, C11orf16, C1RL, C2CD2L, C5AR2, CACNA2D4, CALHM6, CARD9, CASC3,
CCDC185, CCR9, CD177, CD70, CDC37L1, CDHR2, CDK5, CLEC1B, CLUL1, CMTM5, CNMD, CNTF, CNTNAP3, CPHXL, CSDC2, CTAGE9, CXorf65, DAP, DCUN1D4, DDC, DDO, DEFB107B, DEFB124, DGCR6, DHRS7,
EQTN, ERVFRD-1, ETNPPL, EXOC2, EXTL1, FAM209B, FAM240A, FAM3D, FAM90A26, FIMP1, FOXC1, FOXI2, FRMPD2, GBX1, GDI2, GFI1B, GJA4, GLUD2, GOLGA6L4, GPX3, GRK3, GRP, GRXCR1, GSTT2, H1-8,
H3C12, H4C12, HEPH, HLF, HNRNPA3, HOPX, HSPB9, IRX1, IRX5, ITIH6, ITSN2, KATNAL2, KCND2, KCNH4, KCNJ11, KCNS1, KIRREL2, KLB, KLF1, KLHL1, KRT78, KRTCAP3, LAMP2, LIFR, LINGO1,
LMOD2, LPCAT2, LRRC32, LRRC46, LRRN4, LYZL4, MAB21L3, MAL2, MATN3, MC1R, MEI1, MORF4L2, MROH2A, MTTP, MYEOV, MYO1G, NAIF1, NAT1, NCR3, NEU4, NFAM1, NFIX, NOG, NT5E, NUBPL,
NUGGC, NWD2, ODAD3, ODF1, OPRL1, OR13G1, OR1R1, OR2B6, OR4M2, P2RX2, PARVG, PBDC1, PBOV1, PCDHA11, PCDHAC1, PCDHB10, PCDHGC3, PCDHGC4, PDZD9, PFN4, PHGR1, PIERCE2, PIK3R6, PKD2L1, PLB1,
PNLIP, POF1B, POGLUT2, POTEJ, PRAM1, PRICKLE4, PRR4, PSORS1C1, RCBTB1, RGS8, RHBDF2, RNASE6, ROPN1L, RP1, RPS12, RSAD2, RUSF1, S100B, SCRG1, SEC14L3, SERPING1, SERTM2, SF3B2, SGCA, SH2D6,
SH3TC2, SIGLEC15, SIRPB2, SLC25A29, SLC39A9, SMIM5, SOX18, SPMIP11, SPTA1, STAB1, SYBU, TAF9B, TARM1, TAS2R43, TAS2R8, TBC1D28, TBC1D3L, TBL1X, TENM2, TFG, TG, TIPE2, TLR8, TMEM185A, TMEM40,
TOMM40L, TPTE2, TRMT6, TRPV6, TSGA10IP, UCP3, VEZT, VTN, WDR64, ZBTB37, ZDHHC15, ZFP36L2, ZNF611
